Trametinib_NCI-H1792
Homo sapiens, Harmonizome dataset Tahoe Therapeutics Tahoe 100M Perturbation Atlas

Trametinib perturbation in NCI-H1792 cell line (Tahoe Therapeutics)

Set type: drug perturbation
Association: gene-drug perturbation associations by differential expression of gene following drug perturbation
Measurement: gene expression by RNA-seq

Increased expression (100):
- IGFBP3 (insulin like growth factor binding protein 3)
- AKAP12 (A-kinase anchoring protein 12)
- TRIO (trio Rho guanine nucleotide exchange factor)
- FBN1 (fibrillin 1)
- DPYSL3 (dihydropyrimidinase like 3)
- MYC (MYC proto-oncogene, bHLH transcription factor)
- PARP14 (poly(ADP-ribose) polymerase family member 14)
- FAM20C (FAM20C golgi associated secretory pathway kinase)
- GBE1 (1,4-alpha-glucan branching enzyme 1)
- LHFPL2 (LHFPL tetraspan subfamily member 2)
- GPRC5A (G protein-coupled receptor class C group 5 member A)
- GALNT2 (polypeptide N-acetylgalactosaminyltransferase 2)
- SOD2 (superoxide dismutase 2)
- ITPR1 (inositol 1,4,5-trisphosphate receptor type 1)
- GBP2 (guanylate binding protein 2)
- DCLK2 (doublecortin like kinase 2)
- HDAC9 (histone deacetylase 9)
- SAMD4A (sterile alpha motif domain containing 4A)
- GYS1 (glycogen synthase 1)
- LOXL2 (lysyl oxidase like 2)
- SLC41A2 (solute carrier family 41 member 2)
- MYH9 (myosin heavy chain 9)
- TGFBI (transforming growth factor beta induced)
- RPL3 (ribosomal protein L3)
- RNF213 (ring finger protein 213)
- PELI1 (pellino E3 ubiquitin protein ligase 1)
- TNFAIP2 (TNF alpha induced protein 2)
- ANGPTL4 (angiopoietin like 4)
- B2M (beta-2-microglobulin)
- PTPRR (protein tyrosine phosphatase receptor type R)
- CEP250 (centrosomal protein 250)
- ADD3 (adducin 3)
- SLC6A6 (solute carrier family 6 member 6)
- IFI6 (interferon alpha inducible protein 6)
- PNPT1 (polyribonucleotide nucleotidyltransferase 1)
- PLEKHA5 (pleckstrin homology domain containing A5)
- CNOT12 (CCR4-NOT transcription complex subunit 12)
- PRKCSH (PRKCSH beta subunit of glucosidase II)
- IFI44L (interferon induced protein 44 like)
- MYOF (myoferlin)
- MX1 (MX dynamin like GTPase 1)
- SOX9 (SRY-box transcription factor 9)
- AMPD3 (adenosine monophosphate deaminase 3)
- EFEMP1 (EGF-like fibulin extracellular matrix protein 1)
- LIFR (LIF receptor subunit alpha)
- DIO2 (iodothyronine deiodinase 2)
- CFB (complement factor B)
- PFKP (phosphofructokinase, platelet)
- HELZ2 (helicase with zinc finger 2)
- FLNA (filamin A)
- PTPRB (protein tyrosine phosphatase receptor type B)
- FAM219A (family with sequence similarity 219 member A)
- VEGFA (vascular endothelial growth factor A)
- NFE2L1 (NFE2 like bZIP transcription factor 1)
- CYP1B1 (cytochrome P450 family 1 subfamily B member 1)
- PLK2 (polo like kinase 2)
- MARS1 (methionyl-tRNA synthetase 1)
- MLPH (melanophilin)
- ANKRD36 (ankyrin repeat domain 36)
- NAV2 (neuron navigator 2)
- SAMD9 (sterile alpha motif domain containing 9)
- IFIT1 (interferon induced protein with tetratricopeptide repeats 1)
- EIF2AK2 (eukaryotic translation initiation factor 2 alpha kinase 2)
- PRELID2 (PRELI domain containing 2)
- ADAM12 (ADAM metallopeptidase domain 12)
- IFITM1 (interferon induced transmembrane protein 1)
- OAS2 (2'-5'-oligoadenylate synthetase 2)
- C1R (complement C1r)
- YEATS2 (YEATS domain containing 2)
- ARHGEF10 (Rho guanine nucleotide exchange factor 10)
- EEF1A1 (eukaryotic translation elongation factor 1 alpha 1)
- DSCAM (DS cell adhesion molecule)
- LRRFIP1 (LRR binding FLII interacting protein 1)
- DDX60 (DExD/H-box helicase 60)
- MCC (MCC regulator of Wnt signaling pathway)
- ATP2B4 (ATPase plasma membrane Ca2+ transporting 4)
- ITPR2 (inositol 1,4,5-trisphosphate receptor type 2)
- TGFB2 (transforming growth factor beta 2)
- MAFK (MAF bZIP transcription factor K)
- DDX60L (DExD/H-box 60 like)
- HMCN1 (hemicentin 1)
- ADGRB3 (adhesion G protein-coupled receptor B3)
- ADAR (adenosine deaminase RNA specific)
- PTPRK (protein tyrosine phosphatase receptor type K)
- ZMIZ1 (zinc finger MIZ-type containing 1)
- OPTN (optineurin)
- IFIH1 (interferon induced with helicase C domain 1)
- NUMA1 (nuclear mitotic apparatus protein 1)
- MRTFA (myocardin related transcription factor A)
- PPFIA4 (PPFI scaffold protein A4)
- STXBP5 (syntaxin binding protein 5)
- IL6R (interleukin 6 receptor)
- UGT1A6 (UDP glucuronosyltransferase family 1 member A6)
- ARHGAP17 (Rho GTPase activating protein 17)
- TNFAIP3 (TNF alpha induced protein 3)
- NFATC2 (nuclear factor of activated T cells 2)
- RBBP6 (RB binding protein 6, ubiquitin ligase)
- PARP9 (poly(ADP-ribose) polymerase family member 9)
- CADM1 (cell adhesion molecule 1)
- PHLDB2 (pleckstrin homology like domain family B member 2)

Decreased expression (100):
CD44, NAMPT, HSP90B1, CXCL8, EFNA5, CD55, GAPDH, HSPA5, HMGA2, VIM, RICTOR, STC1, SRGAP1, SERPINE1, MAP4K4, CDH13, GLCCI1, SIPA1L1, PTPN12, GOLGA4, ITGA2, NRP1, OSMR, PDE4D, TMSB10,
RBM39, PHLDA1, CDCP1, SEMA3A, FTL, EGR1, PITPNC1, P4HB, AKAP13, ELL2, PTGS2, GRB10, ANTXR2, APBB2, SPRED2, PDIA3, RAP1B, CAMK1D, RBPJ, DCBLD2, UBA6, RAB27B, ERRFI1, PTMA, PARP8,
NHS, KDM2A, HMGA1, LMAN1, MSRB3, TFPI, NRG1, IER3, LOX, TBC1D8, RIOK3, NPC1, KMT2E, SETD5, CANX, NPAS2, JMJD1C, ARHGAP5, RERE, PARD3, PCBP2, CNOT2, ZFAND3, MAP1B, RPS6,
SYAP1, TOP1, ANXA2, RPLP1, INPP4B, USP3, RAB1A, NFAT5, RPL35A, PSD3, DDIT3, ZC3H12C, MKLN1, OXSR1, HIF1A, PABPC1, SPAG9, NF1, EIF1, FTH1, MEF2A, PPFIBP1, FBXO11, ECE1, USP34
